Organism: Homo sapiens
Source: Harmonizome dataset CMAP Signatures of Differentially Expressed Genes for Small Molecules
Set type: small molecule perturbation
Association: gene-small molecule associations by differential expression of gene following small molecule perturbation
Measurement: gene expression by microarray

Increased expression (99):
AGAP2 AKAP8L AQP3 ATN1 ATP10A ATP10D ATP11A BCL2L10 BMP10 BTG2 CACNA1D CACNB2 CASP2 CBL CERS4 CFHR4 CLTC COL2A1 CPQ CTNS CTRL CUZD1 CYP1A1 CYP1B1 DAPK3
DIXDC1 DNAJC28 EMC3 GPER1 GPR176 GSN GSTA1 HFE HLF HNRNPUL2 HPX HS6ST1 IGFBP3 IL6ST INPP4A KIAA0319L KITLG KLHL24 KMT2A LSS MED25 MFGE8 MMP16 MR1 NDRG2
NEAT1 NGLY1 NIPAL3 NUP188 OSBPL7 PAIP2B PCDHGC3 PDAP1 PGLYRP4 PIK3IP1 PKNOX1 PLXNB3 POU5F1B PSCA R3HCC1L RAC3 RBM5 RUNDC3B RXRB SENP7 SFI1 SIRPA SLC16A3 SLCO4C1 SOX2
SPPL2B SPTLC2 SRCAP SRF SSX3 ST3GAL4 STK4 TBC1D22B TCN1 TLE1 TNFRSF25 TP53I11 TRAF4 TRIM29 TSC22D3 TTC38 UROD VAV2 WHRN WSB1 ZER1 ZFP36L1 ZNF230 ZSWIM1

Decreased expression (98):
- FGF4 (fibroblast growth factor 4)
- OR7E47P (olfactory receptor family 7 subfamily E member 47 pseudogene)
- NXPH4 (neurexophilin 4)
- GNAT2 (G protein subunit alpha transducin 2)
- RELN (reelin)
- LIF (LIF interleukin 6 family cytokine)
- RASGRP1 (RAS guanyl releasing protein 1)
- MTA2 (metastasis associated 1 family member 2)
- PREX2 (phosphatidylinositol-3,4,5-trisphosphate dependent Rac exchange factor 2)
- KLK5 (kallikrein related peptidase 5)
- MYL11 (myosin light chain 11)
- NAV2 (neuron navigator 2)
- ETNK2 (ethanolamine kinase 2)
- LOXL3 (lysyl oxidase like 3)
- DUSP4 (dual specificity phosphatase 4)
- NALF1 (NALCN channel auxiliary factor 1)
- CDK3 (cyclin dependent kinase 3)
- CTNNB1 (catenin beta 1)
- EPHA2 (EPH receptor A2)
- GNG4 (G protein subunit gamma 4)
- SDC3 (syndecan 3)
- TRIM68 (tripartite motif containing 68)
- B3GALT4 (beta-1,3-galactosyltransferase 4)
- FOSL1 (FOS like 1, AP-1 transcription factor subunit)
- SPRED2 (sprouty related EVH1 domain containing 2)
- SIPA1 (signal-induced proliferation-associated 1)
- DUSP13B (dual specificity phosphatase 13B)
- EGFL7 (EGF like domain multiple 7)
- RAB36 (RAB36, member RAS oncogene family)
- FLJ22184
- MED15 (mediator complex subunit 15)
- C4BPA (complement component 4 binding protein alpha)
- ZMAT4 (zinc finger matrin-type 4)
- HDAC7 (histone deacetylase 7)
- ZNF358 (zinc finger protein 358)
- TCP10L3 (t-complex 10 like 3 (pseudogene))
- LARP6 (La ribonucleoprotein 6, translational regulator)
- RCN1 (reticulocalbin 1)
- PFKFB3 (6-phosphofructo-2-kinase/fructose-2,6-biphosphatase 3)
- C2CD2 (C2 calcium dependent domain containing 2)
- RAB3IL1 (RAB3A interacting protein like 1)
- NPPA (natriuretic peptide A)
- ZFHX2 (zinc finger homeobox 2)
- TNS3 (tensin 3)
- C3 (complement C3)
- ACTL8 (actin like 8)
- VIPR1 (vasoactive intestinal peptide receptor 1)
- ODAD2 (outer dynein arm docking complex subunit 2)
- H1-5 (H1.5 linker histone, cluster member)
- RAI14 (retinoic acid induced 14)
- RNPEPL1 (arginyl aminopeptidase like 1)
- ZNF365 (zinc finger protein 365)
- CALHM2 (calcium homeostasis modulator family member 2)
- HTR1E (5-hydroxytryptamine receptor 1E)
- SOWAHC (sosondowah ankyrin repeat domain family member C)
- LHX1 (LIM homeobox 1)
- GMPR (guanosine monophosphate reductase)
- ELP6 (elongator acetyltransferase complex subunit 6)
- OVOL1 (ovo like transcriptional repressor 1)
- PTPRCAP (protein tyrosine phosphatase receptor type C associated protein)
- MAP3K20 (mitogen-activated protein kinase kinase kinase 20)
- C11orf21 (chromosome 11 open reading frame 21)
- DENND2B (DENN domain containing 2B)
- IFNA14 (interferon alpha 14)
- H4C3 (H4 clustered histone 3)
- EEF2KMT (eukaryotic elongation factor 2 lysine methyltransferase)
- INPP5J (inositol polyphosphate-5-phosphatase J)
- FURIN (furin, paired basic amino acid cleaving enzyme)
- MALL (mal, T cell differentiation protein like)
- TLR2 (toll like receptor 2)
- GPR21 (G protein-coupled receptor 21)
- KIF13B (kinesin family member 13B)
- MMP3 (matrix metallopeptidase 3)
- DUSP5 (dual specificity phosphatase 5)
- GAMT (guanidinoacetate N-methyltransferase)
- H4C4 (H4 clustered histone 4)
- MMP15 (matrix metallopeptidase 15)
- ENOX1 (ecto-NOX disulfide-thiol exchanger 1)
- PGBD5 (piggyBac transposable element derived 5)
- FFAR2 (free fatty acid receptor 2)
- TRPV1 (transient receptor potential cation channel subfamily V member 1)
- HOXC5 (homeobox C5)
- PLEKHS1 (pleckstrin homology domain containing S1)
- B3GNT4 (UDP-GlcNAc:betaGal beta-1,3-N-acetylglucosaminyltransferase 4)
- SIDT1 (SID1 transmembrane family member 1)
- PTPRE (protein tyrosine phosphatase receptor type E)
- EMID1 (EMI domain containing 1)
- FAM76A (family with sequence similarity 76 member A)
- EGR3 (early growth response 3)
- PPP2R3B (protein phosphatase 2 regulatory subunit B''beta)
- MYBBP1A (MYB binding protein 1a)
- HOXC11 (homeobox C11)
- HDAC4 (histone deacetylase 4)
- C19orf73 (chromosome 19 open reading frame 73)
- SSR3 (signal sequence receptor subunit 3)
- FOXI1 (forkhead box I1)
- FXYD5 (FXYD domain containing ion transport regulator 5)
- RSPH14 (radial spoke head 14 homolog)

Gene set: 0317956-0000-3855
